Gene list: CPC006 HA1E 24H-nf-kb activation inhibitor ii, jsh-23-6.0
Species: Homo sapiens
Database: Enrichr library LINCS L1000 Chem Pert
Set type: genes differentially expressed after treatment with a drug or compound
Resource: https://clue.io/

Up-regulated or higher (20):
- RBKS (ribokinase)
- JAK1 (Janus kinase 1)
- ATP1B1 (ATPase Na+/K+ transporting subunit beta 1)
- NR0B1 (nuclear receptor subfamily 0 group B member 1)
- KLHL26 (kelch like family member 26)
- ALG12 (ALG12 alpha-1,6-mannosyltransferase)
- TBC1D1 (TBC1 domain family member 1)
- RBM6 (RNA binding motif protein 6)
- IDS (iduronate 2-sulfatase)
- MLEC (malectin)
- DTNB (dystrobrevin beta)
- KIAA0753 (KIAA0753)
- SNX11 (sorting nexin 11)
- CYP2E1 (cytochrome P450 family 2 subfamily E member 1)
- CXCR5 (C-X-C motif chemokine receptor 5)
- MAP2K7 (mitogen-activated protein kinase kinase 7)
- IPPK (inositol-pentakisphosphate 2-kinase)
- NR0B2 (nuclear receptor subfamily 0 group B member 2)
- IGHMBP2 (immunoglobulin mu DNA binding protein 2)
- CRK (CRK proto-oncogene, adaptor protein)

Down-regulated or lower (23):
BAZ2A BRWD1 ACTB HEMK1 TRAPPC3 AKAP13 XBP1 ALDH1A2 GNAI3 APOC4 ASGR2 CCDC93 CRB1 LOXL1 DHRS12 ABCC3 ARFGEF1 FMO2 TIPARP CD6 ARHGAP25 CENPN ABCE1
